# TAAR6 knockdown 96h HCC515

Organism: Homo sapiens
Source: Enrichr library L1000 Kinase and GPCR Perturbations
Set type: genes differentially expressed after knockdown, knockout, mutation or overexpression of the named gene
Resource: https://clue.io/

Up-regulated or higher (300):
EEF2, C3orf18, RPL10L, NFIB, ATP6V1H, PCNX4, GGCX, COL4A4, SWAP70, H3C6, SHMT1, PIGN, CDCA4, AKAP17A, IFNA7, BMAL2, TCF20, NEK11, CCDC7, ASIP, NBEAL2, REG1CP, ENDOU, B3GALT4, ITSN1,
CRLF3, NR1H3, NOD1, REST, PSG6, RARA, RAP1GAP2, ULBP1, MAP7D3, DEF6, SESN1, SEMA4F, APPL2, LOC100506571, THYN1, MYO9B, TRAPPC4, GML, GP6, NELFE, HIP1R, IFT56, CAMKK2, B9D1, TRIP13,
POLG, NFKBIB, GNAI3, ILF2, SCARB1, CHRM3, PEX3, CCHCR1, OVOL2, OR7E156P, RNF123, PARPBP, LARP7, PUS3, LSG1, IFNA21, SLC2A11, TM4SF5, S1PR2, TDP1, SUZ12P1, HMGB3P1, TBL3, CPAP, FANCA,
PNLIPRP1, KCNE2, ATXN8OS, LAMB4, SCARB2, LEPROTL1, BMP10, ZNF507, BAX, EVC, FSHR, CHRNA2, RHOQ, MECOM, CRHR1, LINC00474, TSC22D2, STRAP, CDHR5, TMEM134, MATR3, PAF1, LOC441601, SNAI2, CHST5,
BIRC3, LOC79015, POLM, MED16, LRPPRC, TAP2, GAS2L1, MSL3, ERCC4, PPP2R2D, KLHL35, ZNF205-AS1, KIR2DL2, CHML, KRT85, TAF6, SMAD4, CYP26B1, HTRA2, PHACTR4, SAT1, SAMD4B, MRGBP, PNOC, AMHR2,
DIRAS2, ABCB11, UBB, SPTBN5, FBXW10B, FKSG49, TUBGCP2, DCLRE1C, GK2, MICB, TPP2, SUGP1, VPS52, ZNF665, RIPOR1, LOC729164, NUP160, ASXL1, STXBP1, NPY6RP, FAM114A2, SLC17A7, KCNJ5, NME5, PPIP5K1,
PYCR3, C14ORF56, CLCN5, FOXM1, PSMD4, AP2B1, ACRV1, GAL3ST4, KTN1, SEMA6D, KRT33A, SH2D3C, PCDHA2, RBM22, CCDC87, SPHK1, TPT1P8, PPP3R1, CLASP2, BAIAP2L2, H3C12, WHR1, ARHGEF18, PODNL1, FAN1,
PIDD1, SRSF10, PABPC1, TEX13A, PNO1, STK10, WDR5B, RAD9A, DIABLO, CYP2C8, F8, BTN3A2, NAA10, ZNF33B, POP1, NFKB2, ZNF335, CXCL2, ACSL1, NEUROD4, RARB, SLC2A9, GEMIN4, CRYAB, XDH,
STAP2, PDHA2, NFKBIE, RAB11FIP1, ACR, CCNF, FKBP9, TAF7L, ZNF343, SPA17, UNC5C, ADAT1, RRP12, BIN3-IT1, FGFR2, LAIR1, RIOK2, CEP72, MTNR1B, RBMY2FP, FLT3LG, PHF20, TNFSF15, DDX31, RIT1,
PCSK6, MAGEA10, RPA1, PAK4, LOC339290, PSG1, GPKOW, CENPO, TOP3A, BDKRB2, PELI1, TH, KCND1, ZNF778, NCAPG, FGF21, GFRA4, HMG20B, TRPV5, MMP3, GNG13, ST14, TNFRSF14, DSCR4, EXPH5,
ANGPTL8, UBFD1, TARS2, MED13L, GFRA2, NALF2, GRM3, MTERF1, NAT1, UST, PDE8A, COPS7A, USP29, KATNIP, MPP2, LAP3, ABCA7, RC3H2, ANO3, RBFA, EIF5B, PTK6, POLR1B, RNASEH2A, NOP2,
YWHAB, PASK, BMP2, SLIT3, STARD8, ADAM2, LINC00652, BBS1, DNAH2, KRT38, CDKL5, GGA2, ARHGEF10L, EXOSC2, GUCA1B, TRMT61B, MC5R, GSTA1, CBL, TULP2, DIDO1, SEMA6A, TLR4, CTNS, C8ORF60

Down-regulated or lower (300):
ABCB9, ACHE, ACIN1, ACTG1, ADAM20, ADM2, ADRA1B, AFF3, AGFG2, AKAP4, ALDH5A1, ALX3, AMN, AMPD1, ANKMY1, ANKS1B, ARFRP1, ARID4B, ARL4D, ART1, ATP2B1, ATP2B3, ATP6V0E1, B3GALT1, BET1L,
BFSP1, BLCAP, BLVRA, BMP3, BMP8A, BRWD1, C3orf36, C5orf22, CALM2, CAMSAP2, CARD9, CCDC15, CCDC82, CCDC9, CCL13, CCT5, CD101, CD58, CDH3, CDH9, CDHR2, CDK13, CDK20, CDK5R2, CEACAM21,
CFAP410, CHIA, CHRNA1, CHRNA10, CHRNA9, CIITA, CNGA1, CNPY4, COX6C, CPLX2, CSF2, CWH43, CYP2A7P1, CYP2W1, CYP3A43, DHX34, DISC1, DLG3, DUSP10, DUX4L8, DYNC1LI2, DYRK1B, EIF2D, EMC3, EPB41L5,
ERMAP, ERO1B, EXTL1, F2RL3, FAM120C, FAM182B, FBRS, FBXO21, FBXO28, FBXO40, FDPS, FGF17, FLJ11710, FN3KRP, FOXN1, FUT5, GAD2, GIP, GIPR, GLG1, GLMN, GNAT1, GNL3LP1, GRAMD2B, GRM1,
GZMH, HAND2, HAO2, HDAC11, HEATR6, HGC6.3, HGF, HIF1AN, HOXD12, HRH3, HTR5A, HUWE1, IGHA1, IL37, INSIG2, INSM1, IPCEF1, IRGC, ITIH4, ITSN2, JMJD6, KCNA2, KCNA4, KCNIP2, KCNN2,
KCNQ4, KDM4C, KIF17, KIFAP3, KLF17P1, KLK15, KPLCE, KRT23, KRT81, KRT9, LAIR2, LBX1, LDB3, LDHAL6B, LFNG, LGALS13, LILRP2, LIM2, LINC01565, LINC01711, LMBR1L, LMO1, LOC100131298, LOC145678, LOC646934,
LSAMP, LTC4S, LYPLA2, LYPLA2P1, MAP3K13, MAP3K5, MAST1, MED8, MEF2D, MEST, MICALL2, MKRN2, MMP25, MOS, MTMR8, MTUS2, MYCNOS, MYF5, MYH15, MYL5, NDUFA8, NECTIN1, NECTIN3, NEK3, NEU2,
NHERF1, NKG7, NME8, NPAS1, NPL, NRTN, NT5E, NTN3, OPRL1, OR2B6, OR7E24, OTUD7B, PACRG, PAM16, PCDHA5, PCDHB11, PCDHB6, PDGFB, PDX1, PHF2, PHF3, PHF8, PHKG1, PHLDA2, PIK3C3,
PKNOX1, PLSCR2, PMM1, PNPLA2, POFUT2, POU2F2, POU6F1, PPP1R12B, PPP1R37, PPP2R5A, PPP2R5B, PPP4R2, PRMT2, PRO2964, PRRG2, PSMD13, PSMD2, PSMD3, PSMD6, PTPRE, PURA, RAD21, RASGRF1, RAX, RBM5,
RBP3, RCC1L, REEP2, RESF1, RGS9, RHOT1, RIC8A, RIF1, RIN1, RNF186, RORC, RPL21, RPL23A, RPL24, RPL3L, RPL41, RPL7A, RPS12, RPS13, RPS3A, RPS4X, RRAS2, RSBN1, S100A8, SACM1L,
SBNO1, SCG2, SCN2B, SCN4A, SCTR, SEC14L2, SEMA7A, SEPTIN4, SHANK1, SHCBP1L, SKP2, SLC16A7, SLC1A5, SLC25A17, SLC25A42, SLC26A1, SLC49A3, SLC5A4, SMAD6, SNAPC2, SNRNP200, SNX5, SOAT2, SPATA6, SPMAP2,
SSTR5, TBC1D29P, TBKBP1, TBX4, TFCP2L1, THSD7A, TOPBP1, TOR1B, TPR, TPSD1, TRAV8-3, TRIM10, TRMT1, UBE3B, UCP3, VGF, VSX1, WNT8B, ZBTB7B, ZIC4, ZMYM6, ZNF197, ZNF248, ZNF440, ZNF516
